RAD51
Homo sapiens, Harmonizome dataset CM4AI KOLF21J CRISPRi Gene Perturbation Atlas

RAD51 recombinase. The protein encoded by this gene is a member of the RAD51 protein family. RAD51 family members are highly similar to bacterial RecA and Saccharomyces cerevisiae Rad51, and are known to be involved in the homologous recombination and repair of DNA. This protein can interact with the ssDNA-binding protein RPA and RAD52, and it is thought to play roles in homologous pairing and strand transfer of DNA. This protein is also found to interact with BRCA1 and BRCA2, which may be important for the cellular response to DNA damage. BRCA2 is shown to regulate both the intracellular localization and DNA-binding ability of this protein. Loss of these controls following BRCA2 inactivation may be a key event leading to genomic instability and tumorigenesis. Multiple transcript variants encoding different isoforms have been found for this gene. [provided by RefSeq, Aug 2009] (NCBI Entrez Gene Database, 5888)

Set type: gene perturbation
Association: gene-gene perturbation associations by differential expression of gene A following perturbation of gene B
Measurement: gene expression by RNA-seq

Increased expression (379):
SMYD2, CACNA1H, SLC29A4, RGPD8, STARD8, TEKT5, PVR, A4GALT, FABP6, TGFBI, FCGBP, PRIMA1, ZC3H12A, VAMP5, ZNF319, VWF, HLA-DMA, RERG, IDO2, TNFRSF13C, CAMK1, TMEM145, SKAP1, ABCG1, DDX47,
PRICKLE3, GRIN1, ADAMTS15, ECSCR, BOLA2B, CRAT, SLC25A15, CLDN1, TNFRSF1B, FOSL2, CACNB1, CTSK, INMT, H2AC16, CCN4, CACNG6, PITPNM1, DAGLA, ARC, TLCD4, PARP16, RGPD1, TMEM253, DSCAM, CCR5AS,
FSCN3, SULT6B1, LACC1, NXPH4, ITGB3BP, FGD3, RGS7BP, CRYGN, GADD45G, CSRP1, RIMBP2, SLC22A6, LHX6, TP73, ANKRD44, BMF, NIPSNAP3B, ADAMTSL3, PARP9, TXLNB, CYTIP, SPINK2, SLC22A4, CELF3, LGR6,
TTPA, SPOCD1, SLC28A3, KCNIP3, NINJ2, ARRDC4, TNFAIP6, BRINP2, CA2, NLRP10, ZSCAN20, MROH6, ASB18, TNC, HEPHL1, S100A1, SUSD5, PTAFR, DPPA5, QRFPR, TMEM171, CACNA1F, NPSR1, ZBTB34, FAM156A,
ADAMTSL2, SOX9, RPS21-DT, DIP2B, PNLIPRP2, LDB3, SIM1, RHCE, DUSP9, FMO1, FMO3, GTF2IRD2, ARMC7, BCO2, ATP4A, HTR3E, TRIOBP, LSM11, C2orf72, FKBPL, FDXACB1, SMIM31, SERTM2, MUCL3, H4C13,
CENPVL3, DUSP29, H4C2, PLAAT2, SMIM41, FAAH, SPATS1, RAG1, MDC1, SAPCD1, GRAMD1C, SLC22A1, PRDM7, CFAP52, CAPN14, PPP2R5B, GABRB2, DDX43, NKX3-1, LOC107985101, PTPRR, DPF3, AHNAK, HNF4G, ZMAT5,
CCDC110, HRH4, CST11, ENPP3, RNASE4, PCDHA9, PLCXD2, CCDC102A, GDF5, PNPLA5, ARMC12, STARD6, FAM217A, ALKBH6, C6orf118, FAM186B, C1QTNF3, SCIMP, DEDD2, TRIM69, MAP1LC3C, GGT6, LURAP1L, LEP, NR5A1,
ABCA10, CARD6, ACKR3, ZXDB, FAM47E, SLC22A24, DNAJC22, PDGFRL, WDR72, ARL11, LMOD1, ANKRD62, NUTM2G, ZCCHC12, PYGO1, GDPD2, CERCAM, SFN, INSL6, EPHA3, LSMEM2, ASIP, AP5B1, SLITRK3, LRP2,
DDX4, SERPIND1, UGT3A1, DNAJB13, OLFML1, IGFBP7, SYPL2, ERICH6B, ZC3H10, BCL6B, DDX60, SLFNL1, TIGD6, RAD51AP2, CDHR4, DCLK2, FICD, DIABLO, HCLS1, CAGE1, KCNC2, KCNC1, TBXA2R, KRT17, MPZL3,
PEBP4, TMED6, BMX, C11orf16, PIH1D2, WNT5A, CNRIP1, ESPNL, ZNF619, GLT8D2, ZNF396, KLHL26, EXD3, GOLGA6C, KLHDC1, WNT9A, ABLIM3, MMP10, OTX1, ADAMTS14, ART5, SAXO2, MAP3K8, UPK1A, CCDC177,
TMEM255B, ZNF304, ETV3L, RHOU, KCP, CD22, SLC17A7, ADAM21, TYR, COL12A1, KLHL17, SYTL5, KCTD18, HSPA4L, TRAM1L1, TMPPE, PLCD3, GNMT, NOS3, TNFRSF10C, MFNG, CLCNKA, C22orf23, KLHL10, ZNF829,
SLC22A31, INPP5J, RGPD5, ADRA1A, RDM1, GLRA1, CHN1, NDUFB10, TSEN34, CELF1, RPRM, NLGN1, CCDC148, ZNF250, ZNF114, PSTPIP2, NMNAT3, TIFA, EBF1, TFDP2, CDHR3, GTF2E1, POGLUT2, SNURF, RHOD,
OLFML2A, ZFP41, ZBTB26, LPCAT4, TCF7L2, ST13, ATPSCKMT, LRIF1, PADI4, KDR, PLA2G4A, ZNF445, TM7SF2, IDE, IL17RC, JSRP1, GOLGA4, SHISA5, PCNP, RCC1, GTF2A1, NCK2, YWHAG, NOP2, WWTR1,
ERC1, FAM161A, CDK5RAP2, DDR1, HLA-B, HUS1, SLC1A3, PDK1, NDUFAF1, MANEA, HS3ST3B1, PCBP4, PNISR, MGAT5, PIH1D1, CDK19, BIRC2, SPATS2L, TMEM87B, ZNF155, PDS5B, SOCS4, ATG5, BRD7, KMT2E,
ZNF850, GLUL, NRAS, ZNF215, AIG1, ERCC2, SPDYE17, C1QTNF1, INO80B, DHRS2, ATP23, SCN4B, VSTM2L, PEX11A, CC2D1B, ZNF888, SIRT2, IL1RAP, PUM1, MYO1B, C1GALT1, RSL24D1, MICU3, LRRC4B, PHF21A,
ZNF91, CSTF2, JMY, ARK2C

Decreased expression (230):
HNMT, CCDC3, PIM3, AMZ1, GATD3, FBXW11, CACTIN, DYSF, NAP1L2, ZNF177, TAGLN3, DOK3, PLEKHG1, ANO9, ANO1, PKD2L2, DNAJC14, CYB5R1, C12orf60, DNAJC12, SLC2A11, TGFA, PPP2R2C, HLA-E, ACP2,
ZNF768, GPR180, SMARCD3, TVP23A, TMEM221, GRM1, TVP23B, CACNG4, KCNK17, TBXAS1, GRIK3, MTRR, PPM1M, ABCD1, SEC31B, EFNB2, WASHC3, TMEM268, NDST2, SLC26A6, ZNF276, ABCB6, MAP1LC3B2, CDADC1, KHNYN,
B3GLCT, HLA-DQB1, H4C16, BTBD1, MN1, GUCY1B1, HAS2, XAB2, SERINC1, KCTD12, EOLA2, RFLNB, DUSP15, NRIP3, NECAB1, SKP1, MGST3, TRIP10, PPP1R2, IPO11, HSP90AB1, TOMM34, PCGF6, KIDINS220, FBL,
CPE, ISYNA1, PAQR7, B4GALT7, TMEM44, FBXO10, FGF19, RFT1, RGS10, FAM133B, CTNS, ADAMTS1, NOX4, ACAA1, ALS2, PRDM5, CSRP2, SEC16A, RBM48, ATP6V0E2, PI4KB, ARL6, VEGFB, KALRN, CGGBP1,
MANF, CSNK1G1, NACA, CCT6A, PPP1CB, NECTIN3, RACK1, C8orf76, AK4, GNAS, SAV1, SPHK2, PLA2G6, SEC61B, NEDD1, TMEM186, OCIAD1, CNTNAP3, CCDC142, ALDOA, AARS2, REPS2, PGGT1B, DYNLT3, ARHGEF5,
PRMT2IP, ZNF526, ZNF416, ADGRB2, SYT11, GSDMB, VEPH1, LAMA3, RASIP1, TLCD5, RAB8A, LENG8, MPP7, NR6A1, MRPL12, UGDH, GATC, TAF9, SAP30BP, HACL2, DOK6, SLC45A3, IGFLR1, SHROOM1, ZNF501,
WDR55, ATF3, RASL12, TTLL6, PNMT, PLP2, PORCN, CCDC149, CLCN4, PLXNA2, ZFYVE19, TOR2A, GPRC5C, WDR53, FLVCR2, RHEBL1, CREB5, SHANK3, LAMB2, CHMP6, TMEM198, C1orf94, F8A1, CXCL5, TSPYL4,
TRPV4, MTCH2, NET1, SALL3, PALM3, AK5, UQCRQ, ZNF780B, GSTCD, CSNK2A1, BCL9, CHMP2B, ECHDC1, NOP14, AIRIM, HAGHL, RECK, RNF41, DPH3, ARF1, SLC33A1, MECOM, TYMS, FJX1, NFATC2,
HERPUD1, NAP1L5, ZNF701, ADCK1, EPAS1, MOAP1, SYTL2, PRR3, TRMT5, PBDC1, AP2S1, CTTNBP2, PRP4K, GINS4, SIMC1, PAXBP1, APOE, HINT2, SVBP, SYNJ2BP, IFT172, SRSF10, AK1, FRAT2, INSIG1,
FGD1, GINS3, PRRC1, SNAPIN, TRIM16
